Gene list: LJP006 BT20 3H-AZD-5438-10
Species: Homo sapiens
Database: Enrichr library LINCS L1000 Chem Pert
Set type: genes differentially expressed after treatment with a drug or compound
Resource: https://clue.io/

Up-regulated or higher (34):
AKR1C1, AKR1C2, ARF3, CAPN2, CCL20, CFB, CLEC11A, CPM, CRABP2, CXCL6, CYFIP2, DEFB1, FAS, FKBP1A, FKBP1B, GHITM, GOLM1, HPGD, IGFBP2, ISYNA1, LYN, MAN1A1, METRN, MXRA7, NPTX2,
NREP, NT5E, NTS, PAPSS2, PXDN, RGCC, SERPINA5, SULT1A1, TNNT1

Down-regulated or lower (43):
ADM, ADO, AHR, AURKA, CADM1, CCNB1, CCNE2, CDKN1B, CEBPD, DDIT4, DNAJB1, DUSP4, EIF5, FOSL1, FZD7, GEMIN4, GPM6B, HES1, IER3, IGHD, IGHM, IGKV1-5, IGKV4-1, IGL, IGLJ3,
JUNB, NFIL3, NRN1, PFKP, PNN, PROM1, RBM15, S100B, SOX9, SUV39H1, TAGLN, TFAP2A, TFAP2B, TIPARP, TUBB3, XBP1, YWHAE, ZFP36L2
